Gene list: ceftazidime
Species: Homo sapiens
Database: Harmonizome dataset LINCS L1000 CMAP Chemical Perturbation Consensus Signatures
Description: A cephalosporin bearing pyridinium-1-ylmethyl and {[(2Z)-2-(2-amino-1,3-thiazol-4-yl)-2-{[(2-carboxypropan-2-yl)oxy]imino}acetamido groups at positions 3 and 7, respectively, of the cephem skeleton. (Chemical Entities of Biological Interest Ontology, CHEBI_3508)
Set type: small molecule perturbation
Association: gene-small molecule associations by differential expression of gene following small molecule perturbation
Measurement: gene expression by L1000 assay

Increased expression (4):
- USP6NL (USP6 N-terminal like)
- POLG2 (DNA polymerase gamma 2, accessory subunit)
- RUVBL1 (RuvB like AAA ATPase 1)
- ZSCAN18 (zinc finger and SCAN domain containing 18)

Decreased expression (2):
HMG20B, MFSD12
